BRD-K93127801_-666_MCF7_24.0_h_10.0_um
Homo sapiens, Harmonizome dataset LINCS L1000 CMAP Signatures of Differentially Expressed Genes for Small Molecules

Set type: small molecule perturbation
Association: gene-small molecule associations by differential expression of gene following small molecule perturbation
Measurement: gene expression by L1000 assay

Increased expression (52):
1060P11.3 ABCC3 ADM AIM2 ALDH1A3 ALDOC BST2 CAMK2N1 CD163 CDH3 CEACAM6 CFD CHI3L1 CORO1A CP CXCL8 DDIT4 FCGR2B GAS1 GLRX HSPA6 IER3 IFI6 IFITM1 IFITM2
IFITM3 IGSF3 IL32 JUNB KRT17 KRT19 KRT81 LGALS1 LYPD3 MSX1 PCOLCE PLIN2 PYGL RBP4 RTN2 SCGB1D2 SCGB2A2 SLC2A6 SLC4A7 SPON1 ST6GALNAC2 TFPI2 TMEM45A TSKU UBE2L6
VSIG4 YWHAE

Decreased expression (9):
- TSPYL5 (TSPY like 5)
- PPIF (peptidylprolyl isomerase F)
- HLA-DQA1 (major histocompatibility complex, class II, DQ alpha 1)
- CXCL9 (C-X-C motif chemokine ligand 9)
- DDX3Y (DEAD-box helicase 3 Y-linked)
- CKS2 (CDC28 protein kinase regulatory subunit 2)
- ADI1 (acireductone dioxygenase 1)
- TRIM8 (tripartite motif containing 8)
- IRS2 (insulin receptor substrate 2)
